# TNFRSF18

Organism: Homo sapiens
Source: Harmonizome dataset LINCS L1000 CMAP CRISPR Knockout Consensus Signatures
Set type: gene perturbation
Association: gene-gene associations by differential expression of gene A following perturbation of gene B
Measurement: gene expression by L1000 assay

tumor necrosis factor receptor superfamily, member 18. This gene encodes a member of the TNF-receptor superfamily. The encoded receptor has been shown to have increased expression upon T-cell activation, and it is thought to play a key role in dominant immunological self-tolerance maintained by CD25(+)CD4(+) regulatory T cells. Knockout studies in mice also suggest the role of this receptor is in the regulation of CD3-driven T-cell activation and programmed cell death. Three alternatively spliced transcript variants of this gene encoding distinct isoforms have been reported. [provided by RefSeq, Feb 2011] (NCBI Entrez Gene Database, 8784)

Increased expression (250):
GAPDH, GLOD4, CDH1, GPM6B, RPS4Y1, USP7, EIF1AY, CHEK2, CXCL14, FABP1, LGALS3BP, CEACAM5, SATB2, SRPX, CEACAM7, KDM5D, ANK2, MGP, MFAP4, OLFML3, OLFM4, CD93, RBM34, TFF3, DPYSL3,
XPO7, PAK1, TMEM176B, GPA33, CRABP1, MATN2, ANXA6, GREB1, FCGBP, SIRT3, MAP2K6, TMEM176A, COL6A1, MTMR11, TFF1, SERINC5, A2M, NES, L1TD1, CRABP2, ACTA2, SCNN1A, IGF1, MYH11, SELENOP,
GAB2, MSX1, CCNB1, TSPAN7, NTRK2, GSTA4, CALCA, TUBB2B, AHCYL2, ZG16, RUBCNL, ALDH5A1, JPT1, CLNS1A, FXYD6, EPHB2, CD99, LEFTY1, ESD, TNS1, ACOX2, CFDP1, CALML4, HMGB3, NELL2,
GAS2, COL14A1, CHKB, GTF2H2B, ITM2C, MAOB, ENO2, CDH17, KIFAP3, NID1, KRT20, LGALS13, SLC5A6, CLCA1, NAT1, ACAA2, LSM5, JAM3, SLC26A3, SERPINF1, PDZRN3, ID4, VEGFA, SPARC, ISLR,
LPXN, IMPDH2, HSD11B2, IGFBP5, IFITM1, ALDH1A2, TRIM36, CDC20, MBD1, PTN, CELF2, BEX1, CES1, SPARCL1, FERMT1, SLC16A1, TADA2A, FXYD3, TTC19, HPGD, OGN, COL6A3, ACOT7, PCOLCE, PTPRN2,
PI3, NRN1, ARID4A, POSTN, CYP4B1, S100A10, CDK2, DIRAS3, SFRP4, F8, SPINK5, EMP2, HNRNPA3, FAR2, MUC2, IFI27, MS4A12, CLCA4, TMEM255A, OLFM1, COL5A2, CLIC5, TPM2, LMNB1, RNASEH2A,
SELENBP1, FTO, HSD17B6, TOMM20, PRKCA, TAOK3, TRIM22, SERPINA1, THBD, HERC5, CA4, HBB, SPOCK2, FRZB, SULT1B1, LDB2, NAT2, PRKDC, CEP15, SNX1, GINS2, ACSL5, PLAT, PARM1, GNA14,
PAPSS1, SRD5A1, ARHGEF6, UQCRC2, SORD, BPHL, CRYBG1, FMOD, SORL1, SLC26A2, MUC5B, HSD17B4, NARS2, YY1AP1, MEN1, ACTG2, PHLDA1, AEBP1, TMEM131, SFTPA2, OAS1, POLR3G, FNBP1, SYBU, HGF,
DES, ZFP36L2, STEAP1, ATP10B, AOC1, DNASE1L3, PSMD11, TRIP13, TMX4, TNFSF13B, DIAPH2, ABCA8, CFI, CEACAM1, CDK5R1, IL2RG, ZDHHC6, DCLK1, MAGED2, KRT1, LAPTM5, ESR1, MMP12, CLDND1, GGPS1,
YWHAH, SRSF1, NOLC1, ABCG2, PLGRKT, LIPT1, ARHGAP32, DDAH2, PSMD10, GNAQ, BORA, LRRC19, THYN1, VEGFD, RET, GSTT1, ALDOC, PRKCB, SLIT1, PIK3C2B, PDE4D, MUC4, PNMA8A, MT1X, ATP6V1B2

Decreased expression (250):
S100A8, MAP7, CD40, SGK1, PTK2, SNCA, AZGP1, PERP, PXDC1, TGFB1, KRT7, FTH1, ARHGAP29, KRT17, CXCL9, S100A9, DNAJA3, TNFSF10, SLC38A1, TIMM22, ALDH1A1, CITED2, PROM1, NXN, BASP1,
H1-2, XIC, CCDC85B, VNN1, JUNB, BTF3P11, CRISP3, TACSTD2, CXCL10, GNG11, ACSL1, KRT23, PRKAR2B, ME1, SPOCK1, AMIGO2, HBD, TFPI2, IDO1, GPR88, BTBD3, NNMT, PRSS21, TUFT1, POLR2D,
LIMCH1, BAD, CLGN, CP, FASN, PLK2, ANXA3, CLDN1, TSPO, DYNLL1, PDE10A, MET, LOX, TNFRSF12A, PPP1R15A, MECOM, MCTP1, TESC, GPX3, LCN2, SLPI, SOX9, DGKZ, GALNT7, AKR1B1,
CLU, TCEAL9, DAB2, PIEZO1, OSBPL10, HHEX, CSF2RB, ATP2B2, IL18, PPL, PLOD2, CASP2, SPINK2, BICC1, CBX6, TFEC, HSPA1A, DSE, NEAT1, KRAS, ABCC4, MYRF, REXO2, PLAAT3, PKD2,
EVI2A, AHR, IPO13, SULT1C2, CXCL11, ANGPT1, PTPRM, NUAK1, RHOD, NMU, FXYD2, SMURF2, MRPS12, SOD2, UPK1B, EHBP1L1, CD58, CDR2L, SAMD4A, MITF, CRP, FBN1, SLC38A2, CRIM1, LYZ,
HMGA1, SCARB2, LAPTM4B, PHACTR2, PIK3CA, CTSD, GRWD1, CLEC2B, CCNE1, FST, CHI3L1, PRG2, THBS1, LARP6, FADS3, SIK1, TMEM259, NUPR1, ADAMTS1, PLIN1, TFAP2A, MTCL1, C11orf21, BCL2L1, KLF9,
WWC1, H2BC5, GOLT1B, ELOVL5, PDGFC, ASPH, SLC25A14, L1CAM, ACTN1, EPAS1, MYO6, GNA11, SPRY1, PPP1R1A, PSCA, FGFR3, TNNT1, TFF2, ZNF91, CDC34, H2AC8, TXNIP, GPRC5C, UQCRFS1, RIPK4,
WTAP, RAB5IF, CAV2, ID1, TGFA, CHAC1, STK39, RTN2, CYBB, FOXC1, CEACAM8, KRT14, OGFRL1, ELK3, TBC1D9, CXCL8, COMT, CEBPB, ATG101, PLD3, ITGAV, RIN2, DKK1, RND3, HTRA1,
MGAT4B, VEGFC, CD59, SYNGR2, VEGFB, KDELR3, CDR1, TRIB3, KANK1, LIMD2, ADGRG6, CD2AP, DEFA4, TPD52L1, AKR1C3, AQP5, RDX, COL18A1, TMEM165, SDC4, MRPL12, NIBAN1, HOMER3, TDO2, INHBB,
TFRC, FPR1, TUBA4A, TSC22D2, GRB10, PTK2B, G6PD, PAX6, F5, ANXA1, EFHC2, P4HB, LIPE, CAMP, DEPP1, FJX1, OSBPL3, H2BC12, LTBR, CCL8, KLK11, ARMCX3, TRIB1, PIK3CB, MMP7

Link: https://ncbi.nlm.nih.gov/gene/8784
